Gene list: TFF2
Species: Homo sapiens
Database: Harmonizome dataset LINCS L1000 CMAP CRISPR Knockout Consensus Signatures
Description: trefoil factor 2. Members of the trefoil family are characterized by having at least one copy of the trefoil motif, a 40-amino acid domain that contains three conserved disulfides. They are stable secretory proteins expressed in gastrointestinal mucosa. Their functions are not defined, but they may protect the mucosa from insults, stabilize the mucus layer and affect healing of the epithelium. The encoded protein inhibits gastric acid secretion. This gene and two other related trefoil family member genes are found in a cluster on chromosome 21. [provided by RefSeq, Jul 2008] (NCBI Entrez Gene Database, 7032)
Link: https://ncbi.nlm.nih.gov/gene/7032
Set type: gene perturbation
Association: gene-gene associations by differential expression of gene A following perturbation of gene B
Measurement: gene expression by L1000 assay

Increased expression (249):
DEGS1 TPSAB1 MAP7 GPNMB IPO13 NVL CTSD FASN GREM1 CA12 KIAA0930 SLC38A1 SLC3A1 DGKZ SPON2 SLC6A8 NOTCH1 TMEM158 PTK2B TATDN2 PLEKHM1 CXCL14 BRD4 SPOCK1 APOD
SCGB1D2 TM9SF3 ATP2A3 CTBP2 FST MMP9 TOB1 HOXC10 SLC75A1 GAS6 SDC1 FTH1 GNA11 OSBPL10 SCGB2A2 MBL2 SLC4A2 NNMT CRYM CLGN SHB INTS1 COMP ATP6V0A1 REX1BD
IL7R SYNE1 OLFM4 MMP1 NFKBIE CDCP1 SAFB2 ISYNA1 TXLNA ABCC4 ABCA2 BBX CUTA PRKCSH SLC7A8 AKR7A2 JCHAIN KRAS HIP1R HTRA1 SUPV3L1 ACAN GTPBP1 ZMYND8 DACH1
GUCY1A1 ANAPC2 MID1 FXYD2 PAEP ZNF586 PDPK1 NDRG1 CLCN7 TUFT1 TUBA4A LDOC1 PRG2 ACSL1 MGRN1 CBFA2T3 ASRGL1 ADCY9 COL6A2 TLN1 AMIGO2 CYP1B1 FGFR3 SCAMP4 G6PD
DAB2 RRAGC ANGPTL2 RABEP2 GBA1LP THBS2 PIK3CA LTBP2 EML3 MTCL1 NPDC1 AKAP8 SH3BGRL EPHB6 PLA2G7 HDAC9 PHF20 WFDC1 RAB8A PDZK1IP1 NOTCH2NLA MAF DDAH1 ITGA8 NPAS2
SEMA3F GADD45A KAT2B PLEKHA5 CTSA HMG20B PAPSS2 TRIB3 BRD2 ALDH4A1 WDR13 TNFRSF25 AEBP1 HAUS2 BASP1 PRKACB MAPKBP1 PIP5K1C HOXC6 RNF19B DCAF15 ATP5ME EHD2 PLXNB2 ZNF580
ZNF329 TECR FBXW12 PPP1R1A ADCY1 LITAF DPYSL2 PGRMC2 DKFZP586I1420 ARID1A ATG2A ZNF264 QPCT PIP ELAC2 SMTN COXFA4L2 TSPO VNN1 GTSE1 NME3 ADIRF IDH2 GNPTAB ADAM9
PLXNA1 NUAK1 CENPT BSG ZNF395 MEST TRIM8 GDF15 FAM13A RANGAP1 COL9A2 BLNK EFNB2 PLCB3 CNOT3 TNFRSF14 FBLN1 AKR7A3 G3BP1 KLHL21 ARPC4 ANXA4 PHF1 GRINA IDO1
ARG1 HAUS3 TGFB1 GGTLC1 ZBTB7A S100A8 SPINT1 ATP8B1 NUP210 SDC3 LAMA5 DCT ZNF611 GGCT GGT1 SLC29A1 EHBP1L1 DGCR8 MYBL1 DUSP7 CGA INA MFAP3L RPRD2 GOLIM4
BGN MICALL2 NXN ATP13A1 HERC2 BANP SLC16A6 IGF2R REG1B ELN TENT5C BCAT2 NCDN MAN1C1 CLEC3B HOMER3 ANKRD11 SEMA3C VARS1 MFSD12 LOC283683 PLPPR4 TNK2 GUSB

Decreased expression (250):
ANXA3, TM4SF1, ARID4A, LGALS13, IFI44L, CD59, DHRS2, MYBPC1, IFI44, TPM4, SRSF1, MGP, ME2, TRIM22, MAL, REEP5, ID3, ANXA1, RHOA, TNNC1, IQGAP2, TSPAN8, ADI1, CFI, S100A10,
RALB, RBMS1, PEG3, HSP90AA1, LY6D, SLC6A14, HACD3, AKR1B10, FABP7, DKK1, JPT1, CAPRIN1, EMP1, SERPINB1, NCK1, ACTA2, SELL, IFIT1, SMARCA1, IFITM3, SELENOT, SCEL, IFI27, GLUL, TMEM230,
S100P, TMOD3, MSX1, GNAS, PSAT1, CLDND1, BMAL2, CD55, TFPI, CEACAM6, GASK1B, EXOC5, ISG15, OLFML3, OAS1, ZMYND11, GABRP, DRC9, ASAP1, TSPAN6, RGCC, ELL2, TRAM1, HIPK3, SLC35G2,
HSPD1, NCOA4, PITX1, SERPINA3, SET, PAICS, GSTA4, BCAT1, KIF5C, SERPINB9, ATP5F1C, ALDH1A3, ARPC5, KRT13, CSRP3, HACD1, CNN3, B3GNT2, CANX, IFITM1, POSTN, C11orf58, LGALS3BP, PLP1, SLC16A1,
COMMD10, RPS5, PGD, NMD3, EFEMP1, CAVIN2, GDI2, PHLDA1, TFDP1, CHI3L2, APOA1, GNA13, ANXA2P2, PIGP, RPRD1A, CHPT1, MARCHF7, EPAS1, PEX2, ABLIM1, TGFBR2, TMPRSS11E, MYO1C, OAS2, NEK7,
STK38L, SUMO3, ABAT, YIPF5, SIAH2, ID1, MRPS16, CD99, CASK, UBE2A, IL6ST, SLPI, PMP2, GCH1, PLSCR1, SMAD4, SNX24, FMO2, IL1RN, B2M, ELAVL1, FXYD3, IFRD2, PRKCH, LTA4H,
CNOT8, NPM1, NNT, MTUS1, LMO2, MUC5AC, ADPRM, RAB23, RBKS, DHRS3, SNX5, MAGEA4, IFITM2, ITM2A, SAMD9, MARCO, BDH2, GBP1, PRNP, COLEC12, CD164, STAT1, CD53, PON3, UBE2E3,
CSTB, SFRP1, CFLAR, AQP4, DAZAP2, ODAM, FOLR1, GNAQ, RIOK3, CLIP1, RNF14, PLSCR4, SPRR3, SERPINB4, BAG2, LMAN1, ZDHHC6, DCTN4, PGC, STEAP1, HSPE1, CCNG1, GPC3, APEX1, S100A7,
BTG3, SRP72, CEACAM1, CDC123, PHF11, GEMIN2, F3, PALS1, MSMO1, CXCL12, SERP1, ADAM10, BAALC, SELENOP, SOX11, KIFAP3, DMD, FABP4, NUMB, PTTG1IP, S100A2, CASP7, ALDH3A1, ASNSD1, MED6,
TREM1, HPGD, GTF3C3, MCL1, MBIP, C1RL, SIRT3, CCK, ABCA8, ATF3, SCAMP1, HIKESHI, GAS2, FAS, CRYZ, MARCHF5, RDX, FABP5, PLS3, EML4, TMEM135, DMAC2L, SRPX2, H3-3B, TLR4
